Set: RPS6KA2 knockdown 96h A375
Species: Homo sapiens
Database: Enrichr library L1000 Kinase and GPCR Perturbations
Set type: genes differentially expressed after knockdown, knockout, mutation or overexpression of the named gene
Resource: https://clue.io/

Up-regulated or higher (300):
A4GNT, AAK1, ABCC9, ABO, ACKR5, ACTG2, ACTL7B, ADAM8, ADAMTS12, ADCY9, AFDN-DT, AIPL1, ANGPT2, ANKMY1, AP3B2, APLP1, ARHGAP45, ARL6IP4, ASCL3, ASNS, B3GNT3, BTG2, C14orf93, C8orf44, CAMSAP2,
CAPRIN2, CCDC177, CCN2, CCR3, CDC16, CFDP1, CHAT, CHMP1B, CHRNA1, CIAO3, CNGB1, CNR2, COLQ, CPNE1, CROCCP3, CSK, CSPP1, CUL4B, CXXC4, CYSLTR1, CYTH2, CYTIP, DAXX, DCLK2, DCUN1D2,
DDX27, DDX60, DHX16, DIP2A, DLGAP1, DOC2A, DOCK3, DR1, DRC3, DRICH1, DSG1, DUSP11, EGR1, EHF, EIF2B2, EIF3M, ELOC, EPB41L4A, ERCC1, ESM1, ETV6, EXOC7, EXOSC5, EXPH5, FAM106A,
FAM215A, FBXW10B, FGF1, FGF5, FICD, FNDC11, FOLH1B, FRMD4B, FZD1, GABRA4, GAS8-AS1, GCGR, GCN1, GDNF, GFOD1, GLI2, GNAT2, GPER1, GPR75, GPR85, GRIN2B, GRM6, GRM8, H2BC11, H2BC14,
H2BC9, H4C2, HCG4B, HEMK1, HINFP, HOXC10, HOXD3, HS6ST1, HSPA4, HTR1A, HTRA2, HYDIN, IER5, IFNA14, IFNA4, IFT38, IFT57, IL9R, INHBA, ITFG2, KCNB2, KIAA0319, KIAA1654, KIF17, KIF25-AS1,
KLF17P1, KLKB1, KLRB1, KRT23, L3MBTL1, LAD1, LAMA1, LATS1, LDLRAD4, LGALS8, LIMK2, LIN37, LINC01587, LMAN2, LMNA, LOC100130741, LOC100131532, LOC100287483, LOC100507630, LOC339290, LOC389906, LOC51145, LRRC2, LSM7, MAGEB1,
MAML3, MAP3K11, MECP2, MGC2889, MID2, MMP15, MMP24, MOK, MTA1, MTERF3, MTMR8, MTNR1A, MTRF1L, MTRR, MTSS2, MYC, MYH15, MYL12A, MYRIP, N4BP1, NACAD, NFKB2, NOP16, NPHP1, NPR3,
NSUN5, NSUN5P2, NTSR1, OBI1, OCLM, OR10H1, PAIP2B, PCDHA9, PCDHB13, PCDHGA8, PCDHGB5, PDLIM3, PDX1, PFDN4, PHF20L1, PLAAT2, PMCHL1, PNP, POLR1G, PPARD, PPCDC, PPM1E, PREX2, PROCR, PRPS1L1,
PRR14L, PRR15L, PSMA7, PTGS2, PTP4A1, PTPN14, PTPRF, PYGB, QTRT1, RAB11FIP3, RAB33B, RAB38, RABEPK, RAD52, RASAL2, RBCK1, RBM17, RREB1, RRH, RRP7A, RSBN1, SAP30BP, SEC61B, SF3B4, SH2D3C,
SHC1, SIKE1, SIX6, SLC16A8, SLC24A1, SLC66A3, SLIT3, SNRK, SP4, SPIN2A, SPINT3, STMN3, SUZ12P1, TAAR3P, TAF1C, TAF7, TAP2, TAS2R13, TAS2R3, TBC1D8B, TBCC, TBX4, TCP11, TERF2, THRA,
TIAM2, TMEM140, TMEM208, TMPRSS5, TPP2, TRAF5, TRAPPC12, TRD, TREX2, TRIB3, TRIM13, TRIM15, TRIM3, TRIP11, TRMT1, TRPM8, TRPV5, TTLL4, UBE2H, UCN, UPB1, UPK1A, URB1, USP27X, VAV2,
VEZT, WARS2, WRNIP1, WSCD2, WWP2, ZC3H15, ZDHHC17, ZFP2, ZFYVE9, ZKSCAN8, ZNF12, ZNF133, ZNF195, ZNF204P, ZNF222, ZNF224, ZNF268, ZNF304, ZNF419, ZNF442, ZNF576, ZNF696, ZNF79, ZNF8, ZSCAN12

Down-regulated or lower (300):
AAMDC, ABCB1, ACE2, ACTR6, ACVR1B, ADAMTS2, ADCY6, ADPRH, ADRA1D, AGFG1, AGO1, AK2, AKIRIN2-AS1, AKR1C1, AKR1C2, AKR1C3, ALKBH4, ALPI, ANXA2P1, ANXA2P2, APOL6, AQR, ARF1, ARK2N, ASCC1,
ATP1B3, ATP9B, AURKC, AZI2, B4GALT1, B4GALT4, BAG1, BBS4, BFSP1, BTBD18, BTN1A1, BUD31, BZW1, CAB39, CACNA1A, CAPN10, CBL, CCT4, CCZ1, CD160, CD81, CDC25A, CDC27, CDON, CEBPA,
CEP55, CHEK1, CHRNB1, CHST10, CLDN18, CLEC3B, CNOT1, CNOT9, CNTLN, CORO7, COX16, COX8A, CSRP1, CTR9, CYP3A43, DCTN2, DDB1, DDX46, DGCR11, DIO2, DLD, DLX6, DNAJB12, DUSP22, E2F8,
EEF1A1, EEF1D, EEF1G, EFHD2, EGFL7, ELK4, EMID1, EPM2A, ERMAP, ERO1A, FBXO41, FBXO7, FECH, FKBP3, FLOT1, FOXH1, FSTL3, GABPA, GALNT10, GCNT2, GDE1, GDI2, GIP, GLE1, GLRX3,
GLT8D1, GLUD2, GOLGA2P5, GSTM4, HS3ST3B1, HSD17B11, HSDL2, HTR3B, IFT52, IGHMBP2, IL15, IL19, IL21, IL4, IMPDH1, INCENP, INPP4A, INTS14, IPO7, IRX4, ISCA1, ITGB5, ITIH4, JADE2, KCNJ4,
KCNN1, KDELR3, KIFC1, KIR3DX1, KPTN, KRT85, KRTAP5-9, LILRA5, LILRA6, LIMD1, LINC01963, LIPE, LLGL1, LMAN1, LOC100131298, M6PR, MAP1B, MAP6D1, MAPKAP1, MAPKAPK2, MCM2, MEGF8, MGAT5, MPP2, MPRIP,
MRPL48, MRPL49, MRTFB, MTMR3, MTNR1B, MUSK, MVB12B, MXRA7, MYCBP, NAA50, NDC1, NDUFV2, NEK4, NKX6-1, NNMT, NOTCH2NLA, NR1H2, NR2C2, NR2F2, NUP85, OR7E14P, OTOF, PAK1, PATZ1, PCLAF,
PCYOX1, PFKL, PGAM1, PIGC, PIK3C3, PIK3R3, PLA2G15, PLD1, PLOD1, PLSCR4, POLR2A, POLR2H, PPARA, PPIA, PPP1CC, PPP1R12A, PRAMEF11, PRDM2, PRODH2, PROS1, PRPF18, PSMB7, PSMC3IP, PSMG2, PTGIS,
PTPRJ, PUS7, PVR, PYGL, RAB2A, RAB4B, RABL3, RAPGEF1, RBL1, REEP4, RGS11, RGS14, RNF10, RPA2, RPAP1, RPGR, RPL13A, RPL21, RPL23A, RPL27, RPL30, RPL31, RPL32, RPL34, RPL37,
RPL38, RPL41, RPL6, RPL7A, RPLP2, RPRD1A, RPS10, RPS12, RPS18, RPS27, RPS29, RPS3A, RPS4X, RPS6, RPS8, RPSA, RXRB, SCN3B, SERPINH1, SKIC2, SLC12A5, SLC18A3, SLC22A14, SLC25A13, SLC2A8,
SLC35F2, SLC39A1, SLC39A9, SLC5A5, SLC5A7, SLC9D1, SNIP1, SNRPA1, SPAG7, SPX, SRP14, SRSF9, SSTR1, SSX3, STRA6, STRAP, SUCLG2, SUZ12, TBC1D2B, TBL1X, TFG, TIAM1, TLK1, TMEM14A, TMEM238L,
TNFAIP2, TNFSF8, TPI1, TRAM2, TRMT9B, TSPAN14, TSPAN3, TSPY1, TSR2, TTC21B, UGGT1, UIMC1, UNC13B, UNC45A, UTF1, VDAC3, VPS35, VTI1B, WDFY3, WRAP73, YEATS2, ZCCHC24, ZFX, ZKSCAN3, ZNF467
